# 6hr simvastatin

Organism: Rattus norvegicus
Source: Enrichr library TG GATES 2020
Set type: genes differentially expressed in rat or human cells and tissues after a compound
Resource: https://toxico.nibiohn.go.jp/english/

Genes (212):
Nifk, Alas1, H6pd, Creb3l3, Manea, Ak4, Lrrfip1, Polr1b, Colq, Gpd2, Ablim3, Hspb8, Adamts7, Ppcs, Pank1, Atl2, Dhdds, Lto1, Slc22a5, Ptprf, Slc16a6, Nceh1, Pptc7, Ccnd1, Hes1,
Slco1a4, Pald1, Tbc1d2, Enc1, Zfp655, Cd5l, C1h11orf24, Klf10, Dact2, Eef1e1, Fam174c, Gldc, Fbxo33, Acot12, Rapgef4, Slc10a2, LOC100912031, Ppp2r2d, AMD2, Klf9, Lrp1, Cyp7a1, Phf20l1, Crat, Xpo4,
Myo5b, Ufl1, Pnpla8, Hsph1, Ifnar1, Rhof, Acot4, Fxyd2, Il18, Ppp1r10, Dipk2a, Dimt1, Pdxp, Kti12, Tram1, Eci1, Gtf3c3, Por, Caprin1, Hsdl2, Mbnl2, Galnt1, Stk24, Bcl6b, RT1-CE5,
Itga6, Acot2, Klf15, Map7, Ttc33, Tshz1, Klf11, Nkiras1, Ccdc127, Aplp2, Klf2, Slc25a15, Nr1i3, Mcm10, Tardbp, Taf1, Pxmp4, Trmt61a, Epha2, Rad17, Pnpla3, Dnajc21, Ttpal, Riox1, Tmem14c,
Zbtb20, Timm9, Azin2, Tsc22d1, Mybl1, Rtn4rl1, Pgam5, Fitm2, Me1, Ech1, Tmem86a, Dmxl1, LOC100361067, Cited2, Cpt2, Plin2, Angptl4, Ptpn21, Rab30, Chn2, Mest, LOC102554026, Prkaa1, Pla2g12a, Mcl1,
Cyp17a1, Sun2, Osgin2, Cyp4a1, Fam110c, Nploc4, Slc25a42, Abhd15, Id4, Zfp770, Yars2, Mdm2, Hectd1, Vnn1, Hivep1, Hacl1, Ms4a6a, Acot1, Shld2, Wdfy1, Mphosph10, Gde1, Arid1a, Slc35e3, Smad7,
Plpp3, Nr1i2, Cyp4a3, Jam2, Tlcd4, Pdp2, Pdk4, Net1, Thbd, Mef2d, Insig2, Abcg5, Gpcpd1, Kif21a, Cbfb, Lin54, Chm, Bub1, Cpt1a, Eif1a, Sds, Glyatl2, Rhob, Pex11a, Tom1l2,
Cpsf2, Tfrc, Ctps1, Arl8b, Pus3, Rdx, Nim1k, Egr1, Otud4, Eif2b3, Gtpbp4, Gadd45a, Zfp354a, Bbs2, Srxn1, Acot3, Jchain, Klf4, Arpp19, Pfkfb1, Dyrk2, Ddx21, Lysmd4, Hspa1a, Mospd2,
Ccdc25, Ndufaf4, Sgms1, Cldn25, Crot, Lactb2, Id2, Zfand2a, Elk4, Mfsd2a, Nolc1, Hdip1
